# BRD-K35066174

Organism: Homo sapiens
Source: Harmonizome dataset LINCS L1000 CMAP Chemical Perturbation Consensus Signatures
Set type: small molecule perturbation
Association: gene-small molecule associations by differential expression of gene following small molecule perturbation
Measurement: gene expression by L1000 assay

Increased expression (210):
SLC25A23, HIF3A, MARCHF2, ASMT, CARD8, ABCG4, CRNN, ALPK3, HLA-DRA, REEP2, TUSC2, MADCAM1, COMMD9, WNT8B, QDPR, ZNF16, SLC7A10, MYBPC1, LY6D, RUNDC3B, LETM1, FBXO40, NDUFA3, JADE3, MRPS11,
NHEJ1, GID8, PAAF1, SULT2B1, GDF2, ARHGAP15, MMP11, VAPB, PRDX6, SLURP1, MYL9, MPV17, NPY, GLRX5, RUVBL2, PFDN1, PSME1, AP3S1, PRDX2, FABP5, STARD13, CPA4, GCAT, GPR4, ORC3,
CNPPD1, HS1BP3, DBP, CTSS, CYP46A1, HABP4, NPHS1, ENTPD2, AOC4P, CDKL2, HOXA3, MAL, SEC61A2, CCKBR, CENPO, PUDP, HCLS1, HLA-DRB1, SLC18A3, NT5DC2, TGM3, ITPK1, ACOT8, PTCRA, ATOX1,
PTMA, PSD, IFI30, CD86, FGF21, INHA, EML1, MRPL23, LHX5, LARGE1, PRKAR2B, UBAP2, BNIP1, NXPE3, RAD51, SNRPD2, SCUBE2, RARRES2, PRR34, MFF, MAPKAPK3, DOLPP1, FAM174B, CAPN3, BBLN,
SCTR, NMRK2, PHYHIP, LRRC1, SNX10, UBE2NL, TEX11, RBM6, FABP3, ISG15, LYPD3, ADAMTS13, IFI27, NDUFA7, CCDC85C, RABEPK, FCER1G, RRAS, LOC100130331, MYH6, CRYZL1, NPC2, SNHG20, DHX57, SCD,
TMEM160, GNG7, AP4S1, GPR65, GREB1L, GPR32, BORA, RPS14P3, FNDC4, WDR76, TYROBP, JAM3, FTO, HLA-DPA1, HOXB13, GTF3A, VWA5A, NDUFB7, TM7SF2, SLF2, GEMIN7, S100A14, ST20, TOMM22, METTL2B,
NT5C3A, TAF10, PIP4K2A, PLP1, ARMCX4, TIMM10, P2RX2, CETN2, LILRA4, BBOX1, ZBTB32, FES, DERA, FN3K, MEIS2, SLC45A2, RFX2, EPM2A, SERPINA3, CRYGD, SLC6A13, UROS, PIGP, ALPG, MYOT,
PLN, PSMC3IP, NDUFAF3, SSR4, HOXA6, TTC1, DHCR24, PNLIPRP2, ETHE1, ARL3, SEMA6C, UGT2A3, NDUFS7, AP1S2, COX6A2, MYL7, ADRA2B, AKR1B1, TCL1A, RAB30, ANXA5, STIMATE, BIRC7, TMED3, PMM1,
PLEK, ATP5PD, GRM2, CDCA4, RNASEH2A, GFUS, MECR, CDH6, TSLIG2, ARHGDIB

Decreased expression (238):
CLASRP, FOXI1, MAPK8IP3, ST3GAL1, FOXA2, BAIAP2L2, GCKR, SMC3, ARSJ, IGFBP1, DUSP6, ANKMY1, ATP6V0A4, ENG, LPAR2, TACR1, ESF1, SLCO1B3, ECT2, PTK2B, CHST1, GNG13, ACAN, SLC22A1, ETV1,
LRP12, TEC, RGS17, PTGFR, STAG2, KBTBD2, KAT6A, NSUN7, CDH17, CYP1A2, KIFBP, COL6A1, TGOLN2, AVL9, GABRA6, EDC4, SLC20A1, GRIN2A, TFPI, RIMS1, TMEM120B, FGF7, AZF1, GPKOW, PROX1,
PTGS2, HGF, ZNF695, BCL6, NEAT1, COL11A2, AP5M1, CHRM4, ANKRD12, CDON, EIF2B5, NEUROD1, MAU2, TNFAIP1, LRP5L, SLC36A1, NOVA1, SPRY1, SUSD6, RAC1, S100A6, BSDC1, HGFAC, CYLC2, GBF1,
ELAC2, RAB7A, ETV5, MMP19, RALGDS, NRXN3, GABRB3, CDH11, NCOR1, NTRK2, CDC50A, AQP6, CACNG5, TSPAN5, IFNA5, LSG1, YTHDF2, ARID1A, NMBR, EIF4A2, MAN1C1, BRD4, LUC7L3, KIF3B, C1GALT1,
COL1A1, CCNI, NEMF, STX6, EGR3, INPP5B, TVP23B, SYT13, ALAS1, ZFP36, ANK3, FGFR1, SH2B1, SETX, TRPC5, KDM7A, JARID2, STAT5A, NPVF, PDS5A, TENT4A, HBB, MMP20, GNAT3, CUL9,
SRSF11, TRIM44, NMT1, RNF125, ST18, KISS1, KPNA1, SMURF1, CEP170, NCOA3, RHOT2, EFS, GMIP, HAPLN1, SRSF4, MASP2, SEMA6D, IL6, ZNF654, NT5E, DLST, SUN1, VEGFC, SUGP2, CHAT,
OR7A17, WDR59, GNL2, C2orf68, GRB14, ZNF701, STEAP3, BTN2A1, LDLRAP1, NLGN4Y, LIF, CALB1, EML2, FHOD1, HYAL1, APP, GRIK2, SEC24D, NPC1L1, TXLNA, INPPL1, TFF3, CEP192, LRCH3, CENPF,
ADD2, ACAP2, SIX2, PPFIA4, RGS3, HERC2P3, PCSK1, IRF2, VASH2, PIWIL1, HTR2A, OR1G1, RPS6KA6, DPY19L1, AKR1D1, SLC6A20, LAMA3, SNX13, PAFAH1B1, ZNF148, GNA11, DLG2, LMNA, PTPN14, PAPPA,
ZNF702P, DUS2, NAV2, IFNA1, DENND4A, SLCO1B1, MAGEF1, SPG7, GSE1, CHD4, IFNA21, CLCNKB, GNA14, PLXNA1, TM4SF4, FAM20B, UTP25, SRD5A3, DDX5, HNRNPA3, TRPC4, DNMT1, HOMER1, SCRG1, DHX9,
PIK3CA, ABCC3, CDC5L, KDM6B, PCOLCE, TRIB1, GUSB, TFR2, SOCS3, KIRREL1, NBPF10, SPP2, ZNF573
